CACNB1
Homo sapiens, Enrichr library LINCS L1000 CRISPR KO Consensus Sigs

Set type: genes differentially expressed after knockdown, knockout, mutation or overexpression of the named gene
Resource: https://maayanlab.cloud/sigcom-lincs/#/Download

Up-regulated or higher (248):
KRT23, MS4A4A, MT1M, AKR1C2, SERPINB2, AHR, MAFF, EIF5, TXN, FABP5, FERMT2, AKR1C1, HEY1, KCNJ16, DAAM1, FRMD4A, LPXN, SLC2A3, KRT19, MGLL, ALOX5, C1QB, RCAN1, SLC20A1, VWF,
ZYX, LRRC17, GPRC5A, ECM1, G0S2, IFI30, SPRY4, DHRS2, ANGPT1, CHIC2, THBS4, GNAS, CD74, VSIG4, ANXA1, AZIN1, CD14, NCALD, PRNP, PELI1, SLCO2B1, TIMP3, FCGBP, NPC2, SPRED2,
CFB, DLC1, SLC31A2, DOK5, LMO2, F2RL1, BAMBI, BTG2, JUN, CD163, TFPI2, IL6ST, WEE1, CTSC, NT5E, TMT1A, MARCKS, CDKN1A, TGFA, PLAAT4, AQP3, SERPINA1, MMD, SCPEP1, KCTD12,
PTX3, HLA-DMB, EDN3, LAMB1, DDX21, MMP9, HSPB1, ASRGL1, ITIH5, HTR2B, KRT5, CCN2, PLAT, TPPP3, ASAH1, CXCL14, LAMC1, C3, CRYAB, FCER1G, LIPA, EVI2A, GEM, RFTN1, ANPEP,
DIPK1A, MGP, TBC1D8, FOSB, CSNK1A1, PTPRN2, DKK1, MEIS1, CLEC2B, THBS2, DRAM1, GPX3, CCL2, MATN2, TYROBP, HSPA1A, UCP2, SERPINA5, RGS5, RGS4, KCNJ15, AP1S2, AFP, SRPX, MCL1,
MUC16, ID3, HSPA6, GADD45A, TMEM176B, AEBP1, PNMA2, CPM, A2M, LAMA2, C1QA, RGS16, FILIP1L, ARHGDIB, SAT1, KANK1, NOLC1, APOLD1, MT1F, LYN, CTSB, LPL, CSRP2, TFPI, SEH1L,
S100A8, WSB1, GLDC, CD53, SPATS2L, PPP1R15A, S100P, PFKFB3, APOC2, HLA-DQA1, EMP1, HLA-DRA, CLIC5, CXCL8, TMEM260, LAPTM5, ADM, PROM1, TNFAIP3, ATP6V1C1, SWAP70, APOD, GPNMB, FAP, GSDME,
CTSL, SCGB2A1, COL6A3, HS2ST1, CFI, EIF2S3, PERP, FNDC3B, PLIN2, C1S, ASAP2, PLLP, COPS7A, UPK1B, RUNX1, PLBD1, PXDC1, UGCG, PLPPR4, ITM2C, ZNF706, RHOBTB3, RIN2, CTSH, ABCA1,
GNG11, MNAT1, HTRA1, TNS3, RRAGD, IGFBP5, RGCC, MFSD1, NEDD9, MXRA5, LIMS1, GALNT6, KRT7, CTSZ, HLA-DPA1, AMIGO2, EGR1, CCL20, SGCE, HSP90AA1, YTHDF1, HMGA1, CCN1, SPARCL1, SGK1,
PALMD, C3AR1, ATF3, FOXF1, OSBPL3, MSR1, APOE, YWHAZ, MAP1LC3B, F3, MYOF, MT1X, FAM107A, FN1, S100A11, RRAD, TUBB2B, FABP4, APOC1, ITGA6, MAGEA3, THBS1, OLR1

Down-regulated or lower (244):
BANK1 CKMT2 MAP3K5 SFTPA2 ST3GAL5 LTBP3 NELL2 DNAJC7 MPST SDC1 OGFOD3 RNPS1 CXCL13 COG7 IFITM1 EIF1AY LUM MEPCE SUV39H1 ATP8A1 COQ8A SRC PENK IMP3 AXIN1
FIS1 GTPBP1 SELENBP1 SOCS1 EEF1A2 RAB38 UBB PON3 P4HTM CDKN1C COCH MLPH DUT ADO CRYM SLC37A4 RPS4Y1 EZH2 NT5DC2 FABP6 CYP11A1 TBL1X KIF22 AKR7A3 MPI
NDNF CCR7 DNAJC12 LIG1 IRS2 GSTT1 EXOSC9 LCMT1 HMGN5 DUOX2 MICU2 PACSIN3 SMARCD2 CLU DHCR24 HBD STAT4 SORD DSG1 KCNN2 NME4 AKAP8 PACSIN2 RNF144A TST
COL11A1 CLGN XK NDUFA3 ABCB4 LRRC15 BMP4 CRLF1 SMCO4 PDZK1IP1 ASF1B NME3 TUBA4A DDX3Y NTS GREB1 MRPS2 EPB42 SPINK2 SERPINB3 AHSP ROGDI CSGALNACT1 G6PD PAK4
MFAP2 PNKP SERPINB9 SLC6A8 ORC1 CDC6 NVL GOLM1 AKAP7 EIF2AK1 ENPP2 TTC39A GSPT2 PHLDA2 EREG NKG7 SNRPA DCXR ADGRE1 PRPF19 GZMA PAFAH1B3 BCL11A ECI1 MYO1D
KCNN4 NUDCD3 NR4A2 DSC1 RAD23B NUDT11 TSPAN6 CSTF2T ARL4A ACAT2 KDM5D PPA2 TLE4 CAMKK2 FBXO11 FZD2 KLK2 SETMAR GPR88 RXRA PRDX2 SERPINI1 FGG TESC MYO5C
TFF1 DEFB4A NIPSNAP1 RAC3 RFC2 ELF2 LBP NUSAP1 TM7SF2 BIRC5 TG HPGD KCNS3 CPS1 HMBS NKX3-1 WDR7 ETFB CD151 HERC5 EPHX3 GADD45G KRT1 RPS26 ARNT2
GPR18 LMNB2 SFTPC OLFM1 HMG20B CTSW LPCAT1 CCNB2 GTF3C1 DHCR7 TPD52L1 AGBL5 DNAJA3 NQO2 ERBB2 TMEM106B CD40 ALAS2 RUNX3 PMF1 DEGS1 LY6D PRAME NEFH GLB1L2
CHN1 SFTPB CA11 CHST2 POLR2L PRF1 IFITM2 IGFBP2 RHOF S100A7 LTF CRABP1 CST7 RBM38 TARP CRIP2 MAGED1 TRAPPC3 P4HB RRM1 CPA3 TMSB15A MS4A1 SLC4A1 MRPL12
SRD5A1 CKB PPP3CA SERPINB4 CYP1B1 KLK3 CDK19 SLC2A1 MICALL1 HIRA SNCA METRN ACOX2 ANO3 FAM117A CYFIP2 AAGAB POMZP3 TMEM158
